Organism: Homo sapiens
Source: Enrichr library LINCS L1000 Chem Pert
Set type: genes differentially expressed after treatment with a drug or compound
Resource: https://clue.io/

Up-regulated or higher (91):
- ADH5 (alcohol dehydrogenase 5 (class III), chi polypeptide)
- ADRA1A (adrenoceptor alpha 1A)
- ADSL (adenylosuccinate lyase)
- ANXA2P2 (annexin A2 pseudogene 2)
- ASRGL1 (asparaginase and isoaspartyl peptidase 1)
- ATP5PO (ATP synthase peripheral stalk subunit OSCP)
- ATRAID (all-trans retinoic acid induced differentiation factor)
- AURKA (aurora kinase A)
- BCLAF1 (BCL2 associated transcription factor 1)
- BRD4 (bromodomain containing 4)
- BTG1 (BTG anti-proliferation factor 1)
- C2CD2L (C2CD2 like)
- CCNH (cyclin H)
- CD163 (CD163 molecule)
- CD44 (CD44 molecule (IN blood group))
- CDC42EP4 (CDC42 effector protein 4)
- CEND1 (cell cycle exit and neuronal differentiation 1)
- CLCNKB (chloride voltage-gated channel Kb)
- COL4A3 (collagen type IV alpha 3 chain)
- CPD (carboxypeptidase D)
- DECR2 (2,4-dienoyl-CoA reductase 2)
- DICER1 (dicer 1, ribonuclease III)
- DKFZP434A062 (uncharacterized LOC26102)
- ECPAS (Ecm29 proteasome adaptor and scaffold)
- FRMPD4 (FERM and PDZ domain containing 4)
- GPC1 (glypican 1)
- GPR22 (G protein-coupled receptor 22)
- GYG2 (glycogenin 2)
- HNRNPA3 (heterogeneous nuclear ribonucleoprotein A3)
- HSP90B1 (heat shock protein 90 beta family member 1)
- HSPH1 (heat shock protein family H (Hsp110) member 1)
- HUNK (hormonally up-regulated Neu-associated kinase)
- HUS1 (HUS1 checkpoint clamp component)
- IDH3B (isocitrate dehydrogenase (NAD(+)) 3 non-catalytic subunit beta)
- IER3IP1 (immediate early response 3 interacting protein 1)
- IFNA14 (interferon alpha 14)
- IFT122 (intraflagellar transport 122)
- IGF2R (insulin like growth factor 2 receptor)
- IGFALS (insulin like growth factor binding protein acid labile subunit)
- IGHM (immunoglobulin heavy constant mu)
- IL22RA1 (interleukin 22 receptor subunit alpha 1)
- IMPG1 (interphotoreceptor matrix proteoglycan 1)
- INPP5B (inositol polyphosphate-5-phosphatase B)
- ITGA4 (integrin subunit alpha 4)
- JUN (Jun proto-oncogene, AP-1 transcription factor subunit)
- KHSRP (KH-type splicing regulatory protein)
- KNL1 (kinetochore scaffold 1)
- KRT12 (keratin 12)
- LAP3 (leucine aminopeptidase 3)
- LGR4 (leucine rich repeat containing G protein-coupled receptor 4)
- LILRB3 (leukocyte immunoglobulin like receptor B3)
- LIMCH1 (LIM and calponin homology domains 1)
- LONP2 (lon peptidase 2, peroxisomal)
- MEAK7 (MTOR associated protein MEAK7)
- MELK (maternal embryonic leucine zipper kinase)
- NEU2 (neuraminidase 2)
- NR2E3 (nuclear receptor subfamily 2 group E member 3)
- PAX4 (paired box 4)
- PBX1 (PBX homeobox 1)
- PHC1 (polyhomeotic homolog 1)
- PMEPA1 (prostate transmembrane protein, androgen induced 1)
- PPAN (peter pan homolog)
- PPFIBP2 (PPFIB scaffold protein 2)
- PPIA (peptidylprolyl isomerase A)
- PPP1R10 (protein phosphatase 1 regulatory subunit 10)
- PROM1 (prominin 1)
- PRPF18 (pre-mRNA processing factor 18)
- PRR5 (proline rich 5)
- PTK2B (protein tyrosine kinase 2 beta)
- PTMA (prothymosin alpha)
- PTPN21 (protein tyrosine phosphatase non-receptor type 21)
- PTPRC (protein tyrosine phosphatase receptor type C)
- PTPRJ (protein tyrosine phosphatase receptor type J)
- PURA (purine rich element binding protein A)
- PVALB (parvalbumin)
- PVR (PVR cell adhesion molecule)
- RGS9 (regulator of G protein signaling 9)
- SH3BP5 (SH3 domain binding protein 5)
- STUM (stum, mechanosensory transduction mediator homolog)
- TANK (TRAF family member associated NFKB activator)
- TBC1D1 (TBC1 domain family member 1)
- TMEM156 (transmembrane protein 156)
- TNFAIP8 (TNF alpha induced protein 8)
- TRPM3 (transient receptor potential cation channel subfamily M member 3)
- UTP14A (UTP14A small subunit processome component)
- UTP25 (UTP25 small subunit processome component)
- WASHC3 (WASH complex subunit 3)
- WSB1 (WD repeat and SOCS box containing 1)
- ZBTB24 (zinc finger and BTB domain containing 24)
- ZNF586 (zinc finger protein 586)
- ZWILCH (zwilch kinetochore protein)

Down-regulated or lower (141):
ABCD2, ABCG1, ABLIM1, ACAA1, ACAT1, ACRV1, ADAMTS2, ADH1A, ALDOC, AMDHD2, ANGPTL2, ANKRD10, ANXA11, AOAH, ARHGAP25, ARHGAP28, ARID3B, ARID5B, ARSD, ASGR1, ATF6, ATP5MG, ATXN7L1, BABAM2, BBS9,
BLOC1S1, BPIFA1, BRD4, BZW1, C1GALT1, C3, CA12, CACNA1I, CALM1, CAMK1G, CAMK2A, CASP3, CAV1, CCDC33, CCDC40, CCN2, CD3G, CD4, CD6, CDC25B, CDK14, CENPM, CHI3L1, CHM, CHTOP,
CLCN4, CNIH1, CNTLN, COPB2, CPNE3, CREB1, CREBBP, CRISP3, CROCCP2, CRYZL1, CSH1, CSNK2A1, CTNND1, CTRL, CTSD, CTTN, CUL4A, CYP4A11, DARS1, DCAF8, DCLK2, DCPS, DDB2, DDX19A, DENR,
DIAPH3, DLAT, DNAAF2, DNAH6, DPP6, DSCC1, EDA, EFEMP2, EGFL6, EGFR, ESRP2, EVC, FAM114A2, FBXO38, FBXO9, FDFT1, FKBP4, FLOT1, GBE1, GCNT3, GFPT1, GMIP, GNPAT, GOSR2, GRAMD1C,
H2AC11, HAND2, HARS1, HCFC2, HELZ, HESX1, HLA-DPA1, HOXD10, IARS2, ICAM3, IPO13, JMJD6, KIF14, LPGAT1, LYRM9, METRN, NGRN, NNT, NOSIP, NOTCH1, NRAS, OPLAH, OXA1L, PLXND1, PPIL2,
PSMD2, PSME2, PUM2, RAC2, RAI14, RALA, SMNDC1, SORBS3, SPAG7, SQOR, STAT3, SYP, TMCO1, TMEM97, TUBB6, USP14

Gene set: CPC006 MCF7 6H-curcumin-48.0
